Organism: Homo sapiens
Source: Harmonizome dataset Carcinogenome Chemical Perturbation Carcinogenicity Signatures
Set type: small molecule perturbation
Association: gene-small molecule perturbation associations by differential expression of gene following small molecule perturbation
Measurement: gene expression by L1000 assay

Increased expression (32):
PPARG GPER1 ST3GAL5 ABCC5 CLPX PRR15L NUDT9 MAP7 DYNLT3 CEP57 CHN1 TIAM1 UBQLN2 INPP4B GPATCH8 ABHD6 ADO HERC6 NR1H2 KIF14 CCL2 HYOU1 MSRA STK10 CCNF
TEDC2 DCUN1D4 MOK RAMP3 ETFDH CDC45 IKZF1

Decreased expression (26):
ADI1, HSPB1, PCNA, ST6GALNAC2, CCNB1, MAPK13, HSD17B11, NFKBIA, GNAS, NUP85, PCCB, PRPF4, TNFRSF21, TXNDC9, MRPL58, MRPS2, PLEKHJ1, SUMO4, TXNRD1, BNIP3L, IDH1, HLA-DMA, HMOX1, GRB2, WDR7,
PKIG

Gene list: CRCGN014_HEPG2_3H:C18
3-(p-chlorophenyl)-1,1-di?methyl?urea 39.4 um perturbation at 3 h in HEPG2 (Carcinogenome)
